# Acyclovir-980 mg/kg in Saline-Rat-Liver-0.25d

Organism: Rattus norvegicus
Source: Enrichr library DrugMatrix
Set type: genes differentially expressed in rat or human cells and tissues after a compound
Resource: https://ntp.niehs.nih.gov/drugmatrix/

Up-regulated or higher (289):
Grhpr, Rnase4, Pex5, Sdhd, Aadac, Klf15, Slco2b1, C5l1, Farsb, Ephx2, Eif5, Atp5f1c, Fam162a, Slc39a8, Tob2, Otc, Mrpl53, Uba2, Sdhb, Apoa2, Pgk1, Cxcl12, Cdo1, Tmem256, Rpl12,
Sult1e1, Dcxr, Ppp1r3c, Adamts1, Pon2, Stbd1, Cox5a, Nipsnap3a, Herpud1, Mgst1, Nme2, Fads2, Itih3, Fetub, Cyp3a18, Mdh2, Tmem150a, Kmt2b, Mrps5, Fzd5, Rpl39, Pts, Ang, Cmbl, Gsta2,
Uqcrc2, Aadat, Vmp1, Vegfa, Ahcy, Nrep, Glul, Prelid1, Snrpb, Npc2, Zfand6, Cth, Phb2, Tgoln2, Enc1, Gjb1, Tat, Zfp36, Acadl, Atp6v0b, Ghdc, Stard7, Asic3, C1qa, Immt,
Cfap20, Syvn1, Apcs, Rbbp7, Ybx1, Popdc2, Plbd2, Chmp5, Atp5mf, Cyp2j3, Stmp1, Cela1, Dram2, Cox18, Sorbs1, Btf3, Fmo1, Acly, Mtarc1, Tubb4b, Tagln2, Pecr, Lman1, Rpl29, Smad5,
Ephx1, Ifrd1, Psmb10, Ugdh, Tmem183a, Gcgr, Apoo, Icam1, Pyroxd2, Dgat2, Decr1, Calm2, Retreg1, Atp6ap2, Rpsa, Chpt1, Ywhah, Echdc2, Cyp4f6, Auh, Atp5mc1, Hmga2, Clta, Polg2, Lurap1l,
RGD1565157, Rfc1, Tspan31, Cstb, Pxmp2, Slc38a2, Zfp354a, Gsta3, Aldh6a1, Cyp7a1, Cpt1a, Hnrnpk, Rdh7, Rpl23, Lamtor2, Akap4, Rnf128, Atp5f1a, Maob, Upb1, Irak1, Agt, Rpl35a, Fabp1, Perp,
Ei24, C10h5orf15, Sult2a1, C1qbp, Fam111a, Os9, Fth1, Insig2, Zc3h15-ps3, Pccb, Vps51, Park7, Depp1, Fads1, Rida, Cib2, Rad23b, Rpl32, Glod5, Shmt2, Rps15, Tceal8, Sert1, Ctsh, Cyp51,
Esd, St3gal6, G6pc1, Cyp1a2, Etfb, Serpina3m, Pkdcc, Sdf4, Man1a1, Nr0b2, Dio1, Vdac3, Ninj1, Serpina10, Cyb5a, Rtcb, Plbd1, Nudt4, UGT1A6, Micos10, Marchf6, RGD1564906, Vkorc1, Gck, Rps6,
Pet100, Gckr, Ibsp, Pcbp1, Cept1, Psmb4, Ldha, C2, Rps3a, Hhex, Pigr, Pabir1, Mpc1, Mfsd2a, Chchd3, As3mt, Uqcrh, Apoa5, C1qc, Stard10, Itih4, Rbis, Crot, Serpina3c, Pah,
Ldhal1, Rps20, Pacc1, Pgcka1, Ndufb7, Pc, Hadh, Pck1, Mrpl15, Acadm, Atp5mc3, Abcb11, Tars1, Cyp2c6, Pon1, Nqo1, Akr7a3, Lypla1, Mrps35, Ubl3, Rrbp1, Avpr1a, Nlgn2, Asgr1, Srd5a1,
Rps8, Asgr2, Lipc, Ssr2, Ndufs2, Slc25a30, Rpl10, Tsku, Sigmar1, Tgm2, Cfl1, Tmem205, Ppdpf, Oaf, Stt3b, Slc19a2, Eif4g2, Irf2bpl, Adora3, Msmo1, Gk, Cops9, Gars1, Nop10, Nubp1,
Pgrmc2, Apoe, Carhsp1, Gadd45a, Son, Emc3, Rps17, Mag, Lhpp, Smpdl3a, Capn15, Arf4, Cdc50a, RGD1561181

Down-regulated or lower (311):
Abcb6, Abhd14b, Acaa1b, Acads, Acadvl, Acox2, Acp2, Acsl1, Acsl4, Acy1, Adamtsl4, Adh1c, Adtrp, Ak3, Akr1c14, Akr1c3, Alas2, Aldh3a2, Amacr, Anp32a, Aox1, Aph1a, Apoc1, Arf5, Arl1,
Aspg, Atp13a1, Atp5pb, Atp5po, Azgp1, Baat, Babam2, Bckdhb, Bet1, Bkgd, Bola1, Bri3, Bsg, Btbd2, Bzw1, C18h18orf32, C4bpa, C5h1orf50, C9, Ca3, Canx, Cbr4, Ccs, Cd302, Cd63,
Cd74, Cdc42, Ces1c, Ces1e, CES5, Churc1, Cideb, Cisd1, Clec4f, Clu, Cmc1, Coa5, Col18a1, Comt, Copb2, Cope, Cox14, Cox7b, Cp, Cpn1, Cpne3, Csad, Ctsc, Ctss, Cxcl9,
Cyp2a2, Cyp2c11, Cyp2c22, Cyp2e1, Dao, Dars1, Ddc, Desi2, Dhrs1, Dmgdh, Dnajb9, Uox, Dpys, Dynll1, Echs1, Eci3, Egfr, Eif2s1, Eif4a1, Enpp2, Erlin1, F5, Fabp7, Fah, Fahd1,
Fam98a, Fasn, Fbxo9, Fbxw5, Fgb, Fh, Fkbp11, Ftcd, Furin, G0s2, Gbe1, Gda, Gdf15, Gls2, Glyatl2, Gnb1, Gnmt, Gnpnat1, Grpel1, Gstm1, Gstp1, Gstt3, Gtf2b, Gucy1b2, Gys2,
Haao, Hacd2, Hacl1, Hal, Hao2, Hmgcs1, Hp, Hpn, Hprt1, Hrg, Hsd17b2, HSD3B, Hsd3b7, Hspa8, Hspb8, Hspe1, Iah1, Id3, Idi1, Igfbp2, Inhbe, Inmt, Isca2, Itm2c, Ivd,
Kansl1l, Pnp, Lcat, Lias, Lmbrd1, LOC100912041, LOC498277, LOC679725, Lsr, Ltap1, Map2k5, Mat1a, Mbl1, Mgat2, Mims1, Minpp1, Mocs1, Mrfap1, Mrpl28, Mrps24, Mst1, Mtarc2, Mtch2, Myd88, Nae1,
Naxd, Naxe, Ncl-ps1, Ndufb10, Ndufb11, Ndufb8, Nedd8, Nherf1, Nit1, Nme3, Npm1, Nsa2, Orm1, Osgin1, Ostf1, P4hb, Papss2, Pdia3, Pdia4, Pemt, Pex19, Pfkfb1, Pgrmc1, Pip4p1, Pitpnb,
Plaa, Plg, Plrg1, Pmpca, Pnpt1, Polr2g, Ppa1, Ppp2r1b, Prdx4, Prkd3, Prph, Psma4, Psma5, Psma6, Psmb3, Psmd11, Psmd2, Psmg1, Ptgr1, Pttg1ip, Puf60, Rab11a, Rab29, Rarres2, Rbm25l1,
Rbm8a, Rbp1, Rnf10, Rnh1, Rnpep, RT1-Da, S100a16, S100b, Sar1b, Sdf2l1, Sds, Sec11a, Selenoh, Selenop, Serp1, Serpina3n, Slc22a1, Slc22a18, Slc22a7, Slc25a10, Slc25a20, Slc25a33, Slc26a8, Slc27a2, Slc2a2,
Slc37a4, Slc38a3, Slc7a9, Slco1a1, Slpi, Smim14, Snrpel1, Snw1, Sparc, Spcs3, Srm, Srrm2, Srsf5, Stap2, Stat2, Stat3, Sub1, Suclg1, Sult1b1, SULT1C1, Swi5, Tacr1, Tcp1, Timm10, Timm23,
Timm8a1, Tmbim6, Tmed7, Tmem126a, Tmem14c, Tmem176a, Tmem218, Tmem223, Tmem50a, Tollip, Tor1aip1, Tprg1l, Tpsb2, Tram1, Txn1, Txnip, Ube2b, Ube2f, Ubl4a, Ubqln1, Ugp2, Ugt2b15, Unc50, Urah, Uso1,
Usp2, Usp3, Vtn, Washc3, Wbp1l, Wfdc2, Xirp1, Yipf5, Yrdc, Zeb1, Zfp36l1
